# CRCGN014_HEPG2_3H:H18

Organism: Homo sapiens
Source: Harmonizome dataset Carcinogenome Chemical Perturbation Carcinogenicity Signatures
Set type: small molecule perturbation
Association: gene-small molecule perturbation associations by differential expression of gene following small molecule perturbation
Measurement: gene expression by L1000 assay

(2-chloroethyl)trimethylammonium chloride 40.8 um perturbation at 3 h in HEPG2 (Carcinogenome)

Increased expression (42):
MLLT11, ADRB2, CXCL2, CLPX, TIAM1, FCHO1, CEP57, CCL2, STIMATE, CCP110, CYCS, CNPY3, NOTCH1, BLMH, MYBL2, CHN1, IKZF1, ZBTB18, PKN1, RAB31, ABHD6, SFTPB, CHMP6, LY86, PZP,
EZH2, PRAF2, CTSL, RPL39L, SERPINF1, ASRGL1, HOXA10, CCNF, NQO1, CYP4B1, SLC43A1, CAPN1, UXS1, CAPZA1, CCDC92, TGFBR3, CCL21

Decreased expression (100):
NGRN, TLR4, HMGCS1, CAB39, PPP2R5E, LDHD, ARID5B, SLC7A5, LOC124907782, CALCRL, AP4E1, DOCK3, ESM1, TBC1D10C, CHEK1, RPE65, FAM174B, WNT6, TMEM267, P2RY1, RYR1, MYCT1, IL10RA, MSMO1, AGL,
SPARCL1, TTYH1, GRIN2D, SORCS3, MARCHF1, PTPRK, ARL15, C3AR1, REEP5, CTNND2, CLCN2, PCDHB8, LBX1, TRPC5, FAABTP, ANGPT2, ANKS1B, RXFP3, IDI1, CBX8, HERPUD1, ZBTB6, PDSS2, NR1H4, ECT2,
ULBP2, RFX4, SERINC1, APOLD1, RASGRP3, NLRP4, PPIAL4H, ASTN1, LRRC3, DCAF1, ALDOC, PKIG, ACYP2, MSTN, PLEKHH3, HS3ST3B1, CNTNAP3B, LINC02854, GPR85, UGT1A8, SUV39H2, ARL14, LOC124900193, PCDHGA11, NRDE2,
USH2A, AGBL3, GUCY2C, VHL, KIF23, IFNA8, MAP3K7CL, SPRYD7, SLC1A3, CLDN7, SLC1A4, DROSHA, MYO1D, APBB3, THAP9, OPN1MW3, INHBB, CTNNA1, STMN3, PSMB9, CAMTA2, AFAP1, RASA4B, TSHR, ACE
